riboflavin-6822
Homo sapiens, Harmonizome dataset CMAP Signatures of Differentially Expressed Genes for Small Molecules

Set type: small molecule perturbation
Association: gene-small molecule associations by differential expression of gene following small molecule perturbation
Measurement: gene expression by microarray

Increased expression (100):
GPR176 CYP1A1 MDM2 DOK4 SPOCK2 SOX9 ETV1 PPP1R12B PCK1 CACNG1 RNF5 KAZALD1 ZNF528 IGF2-AS CD1A SWAP70 GNAT2 ERP44 ITGAM TTLL5 KLHL18 CEP295 SNCA OR1D2 C8orf44
CLSTN3 LAMC2 RCVRN KCNA3 SIGLEC6 MYL4 CYP1B1 GPR161 EMC3 SYNJ1 RAB3B CTSF ENPEP CA4 SH2D3A ZMIZ2 FOLH1B ERCC2 TCP11L1 KCNQ3 ATP9A ANK1 SRC HOXA11 RAB40AL
CA1 SCN11A DOCK6 MCF2L KCNAB1 LIN7A DNAJC6 SOCS3 NUDT7 SYN2 BAZ2B GPSM3 CELA2A SERPINA5 KEL MEF2D DYNC1LI2 BCL2 WIPF1 ATRNL1 SLC9A7 SIM2 CTNNA1 CAPN2 SYP
MAPK8IP1 H1-4 AAK1 FARP2 PPIL2 AFF1 B3GNT4 EHBP1L1 RBFOX1 CTNS TNFRSF25 CPB1 FBXO41 CES3 PIDD1 AKT2 CTSZ VPS13B SYDE1 PVR GRM1 P3H2 PHLPP2 ZFP64 KLF8

Decreased expression (95):
A1CF ADCY6 ADGRG2 AHR ANKS1A ARHGEF16 ARL15 AXIN1 BAHD1 C19orf73 CACFD1 CAMK1D CDADC1 CDK3 CLCF1 CRIP1 CUL9 DAPP1 DENND4A DGAT1 DHX35 DNAJC17 DNM1 DSPP DZANK1
EGFL7 EPB41L5 ERMAP FAM169A FGF23 FRS2 GABPA GPR19 GPR27 GSTA4 H3C2 HSD17B1 IFI27 IFT54 IL12RB1 IL17RA JMJD4 JRKL KAT2A KDM7A KYAT1 LAMB3 LHX6 LRCH1 LRCH3
LRP3 MBTD1 MCOLN3 NRSN2 NT5C PCYT2 PIBF1 PIM2 PLA2G10 PLCB3 PSME3IP1 PTK6 RAB3A RAB3IL1 RALGPS2 RASAL1 RFXAP RIN1 RPL13P5 RPRD2 SAYSD1 SCN1B SEMA4A SIX1 SLC68A1
SLC8B1 SOX3 SPRYD7 TBC1D17 TBX19 TDRD1 TGFB1I1 TLR5 TPST2 TRPV1 VCPIP1 WDR62 ZBED1 ZBTB22 ZBTB48 ZDHHC24 ZKSCAN3 ZNF286A ZNF747 ZSCAN31
